# LJP005 MCF7 3H-GSK-1059615-1.11

Organism: Homo sapiens
Source: Enrichr library LINCS L1000 Chem Pert
Set type: genes differentially expressed after treatment with a drug or compound
Resource: https://clue.io/

Up-regulated or higher (80):
ADGRE5, ADRB2, AHR, ALCAM, APBB2, APOBEC3B, ATF3, BST2, CCL5, CCR7, CD55, COCH, CSGALNACT1, CXCL10, CXCL11, DDX17, DHRS2, DLK1, FGFR2, FN1, FST, FZD7, GAS1, GNLY, GREM1,
GZMK, H1-0, H2BC5, HERC5, HLA-DQA1, HPGD, IFI27, IFI44L, IFIH1, IFIT1, IFIT2, IFITM1, IGF2BP3, IGHM, IL7R, IRF7, ISG15, KCNN2, KYNU, LAMP5, LEF1, MAGEA3, MAP7, MARF1, MATN2,
MTUS1, MYOF, NEDD9, NKG7, PAN2, PARP8, PDGFRL, PEG10, PRKCH, PSD3, PTGER4, RASGRP1, RGS1, SERPINE1, SHTN1, SOD2, SORL1, STAT1, TARP, TGFB1, TIMP1, TNFSF10, TNFSF4, TNS3, TOMM34,
TSC22D1, UBE2L6, VNN1, XCL1, YWHAB

Down-regulated or lower (46):
G0S2, ELANE, EREG, AKR1C2, BIN1, ODC1, CRYAB, CTSC, TIMP4, SLC4A4, COX7A1, CD36, WFDC2, ID1, CYTL1, LYPLA1, ZMYM2, NR2F6, AKR1C3, MMP3, HMGA2, POSTN, CXCL8, EGR2, SNAP25,
DCBLD2, JMJD6, SPP1, CHMP6, GPX3, FABP5, NUP58, DEFB1, TFF3, RPS4Y1, SLC16A4, BEX1, NCK1, IFRD2, KLF10, SOX9, SIK1, GNAI1, MYLK, TEX10, ACTA2
